# FANCG

Organism: Homo sapiens
Source: Harmonizome dataset CM4AI KOLF21J CRISPRi Gene Perturbation Atlas
Set type: gene perturbation
Association: gene-gene perturbation associations by differential expression of gene A following perturbation of gene B
Measurement: gene expression by RNA-seq

Fanconi anemia, complementation group G. The Fanconi anemia complementation group (FANC) currently includes FANCA, FANCB, FANCC, FANCD1 (also called BRCA2), FANCD2, FANCE, FANCF, FANCG, FANCI, FANCJ (also called BRIP1), FANCL, FANCM and FANCN (also called PALB2). The previously defined group FANCH is the same as FANCA. Fanconi anemia is a genetically heterogeneous recessive disorder characterized by cytogenetic instability, hypersensitivity to DNA crosslinking agents, increased chromosomal breakage, and defective DNA repair. The members of the Fanconi anemia complementation group do not share sequence similarity; they are related by their assembly into a common nuclear protein complex. This gene encodes the protein for complementation group G. [provided by RefSeq, Jul 2008] (NCBI Entrez Gene Database, 2189)

Increased expression (263):
MAGEB1 MS4A4E SCG2 SLC46A1 KLRK1 NANOS2 SCGB3A1 PGAM4 FGL2 PON1 PCDHB6 TMEM244 ZNF492 CHRNG CARD18 CFAP99 GGT5 ACOT1 PDILT HNF4A COL19A1 XPNPEP2 RNF17 CST11 CD5
DNAJC5B NOD2 OSR2 SHH S100A1 OR5V1 DIO3 MRC1 CPLX1 CRYAA LVRN STEAP4 SPAG8 BTBD16 TMEM82 CX3CR1 RLN3 WT1 GJB2 LRRC56 RSPO1 SCNN1G REN UNC45B POSTN
GNAT3 USP50 RGPD3 CYP4B1 CIMIP2B CFAP97D1 VXN CCN6 FAM237B ASDURF FYB1 SULT1B1 UNC93A CLDN14 RHCG APOBEC3H CHCT1 CFAP206 TENT5D SPMIP11 FAM237A WASH8P LINC02268 NOTCH2NLB C1orf232
H3C13 SMIM35 LY6L MUCL3 HOATZ ASB4 MYEOV OR2L2 SH3TC1 PDE1B F8A2 TACSTD2 TMEM235 CATSPERD ANXA10 AXDND1 IL31RA TNFRSF19 CDK5R2 CDKN2A UTS2 MYPN SPATA25 CFC1 LY6K
PRDM6 MS4A5 PRG3 PNPLA1 FAM131C IL1R1 BLNK ERVFRD-1 TWIST1 CROCC2 CAMK2B HAVCR1 C16orf78 TAF7L CLEC4D TBXA2R FOXE3 ISL2 IL13 RGCC CPSF4L BCO1 CEBPA DMTN TOPAZ1
PDCD1 HSF4 VAX2 EBF2 LRRC43 ZNF132 ERICH3 KCNA6 P2RX2 ANKRD20A1 CCNI2 ORM2 C1orf105 MMS19 WNT10B OPALIN ADAM10 CLEC18B EOMES SYT5 MYH7B MOS MOK KIAA1210 TBX1
ENKUR ITGB2 GDPD3 AGAP2 SDS CTRB1 CD28 AKR1B15 ART1 POU3F2 OR51I2 CGA CDCP2 APOL6 MROH2A GCM1 TAS2R43 GREM1 TGM3 PPY ACAN CCDC166 PTCRA TGM6 OR14A2
ZNF648 NPR3 DSPP FUT3 ZNF485 MEIG1 ZNF530 C5orf46 RNF222 TMPRSS12 NAA40 PHLDA2 ZNF286A TRIM24 ZNF835 OR2AG2 WNT9B LRRC51 SYNPO RUMY3 FRMPD2 LIMD2 FSTL4 AKAP3 CCDC148
ASPG MORN5 UBE2W DYNAP C1QL2 MOG IFT74 KSR1 MALT1 MED11 PHPT1 BTBD3 ARID5B ZNF71 CD2AP RGL4 SCARA3 ALOX15B PCDHB13 CEP57L1 TMEM26 SYCP2L CDCP1 BAZ1B LRP8
ELOVL5 SLFN12 UBL3 GYG2 SEC23A MAP7D1 ZNF490 LSM4 UBE2F PDE7A ABHD14B NOP14 TCEAL8 CELF4 TRAPPC2L ANKRD52 MYCBP ADGRB1 CHFR ZC3H12A TAF15 PIERCE1 MXI1 THUMPD3 TTC13
AADAT PROM1 ANGEL1 ITGA1 H6PD MITD1 MLLT10 TNRC6B AKR7A2 NPTN TCERG1 LHFPL1 EYA2

Decreased expression (114):
RARB, MTX2, CTSK, SP1, ROCK2, PLCL1, GSTM2, RHBDL1, ATP6V1H, SEMA5A, ZNF491, ATG4A, EIF4EBP3, ADPRHL1, PARP10, MAGEF1, UBE2V2, LAMB2, RGS19, HFE, KLHL17, COMMD10, SPINK14, IL2RB, TNS4,
PRAM1, PPP1R3G, SLC28A1, ERAP2, RAMP3, POTEF, SLC22A9, SLITRK1, PAQR6, RNF39, SNRNP27, NECAB2, TM4SF19, SERPINB4, RASA4, TSPAN16, IBSP, CCR9, PCDHA1, CDH10, BTLA, CIITA, DNAJB13, AMIGO1, RAD51AP2,
CSMD3, GOLGA6C, KCNH5, CSF1, TFF3, H3C2, ILDR2, THAP6, RBM4, CLGN, SSR3, SCAF1, DNAJA3, HSD17B6, LTN1, ZFP64, ITGA4, TSNAX, FAT4, TRIL, NKX1-2, AREL1, C15orf40, UBE2D1, RHPN1,
RMI2, ELAVL3, EFNA5, KDM3B, WIPF3, DBNDD2, MTHFSD, AK5, PDGFRA, COL6A3, CKM, NOS2, CSPG4, OSCP1, GNA12, LITAF, SELENOW, ZBTB39, CALML4, LAD1, RPL15, TXNL4A, WDR7, MMP24OS, PRPF38B,
DPPA5, CCT8, GFRA1, TRHR, ISCA1, ESRP1, RPGRIP1, ZNF562, NUDT9, MGAT2, ZCCHC9, PCED1A, FLAD1, HNRNPF
